# Furaltadone

Organism: Homo sapiens
Source: Enrichr library LINCS L1000 Chem Pert Consensus Sigs
Set type: genes differentially expressed after treatment with a drug or compound
Resource: https://maayanlab.cloud/sigcom-lincs/#/Download

Up-regulated or higher (245):
ABAT, ABHD10, ACSL1, ACTA2, ACTN2, AGT, AGTR1, ALB, ANXA3, AOPEP, APOD, ARHGDIB, ARHGEF3, ARMCX3, ARPP19, ASNSD1, ATP1A2, ATP6V1G1, BCAS1, BPHL, C1GALT1C1, C7, CA3, CALB1, CAMK2N1,
CBLB, CCNB2, CD55, CD74, CDC42, CDH5, CDK6, CDKN1C, CEMIP, CFD, CHMP4A, CIAO2B, CKM, CKS2, CLCN4, CLDND1, CMC2, COL15A1, COQ8A, COX17, COX4I1, COX5B, COX6A2, COX7A1, COX7B,
CPD, CRYBG3, CSRP3, CST6, CTNND1, CXCL8, CYP1B1, DCTN3, DHRS2, DLK1, DNAJC12, DNAJC6, DSCC1, DTL, EFEMP1, EFHD1, EGR1, EGR2, EIF1AX, ELANE, ENOPH1, ENPP2, ERO1A, EVI2A, F3,
F5, FA2H, FAM3C, FASTKD3, FIS1, GALNT12, GALNT3, GALNT6, GATM, GEM, GINS2, GOLGA8H, GOLM1, GSTK1, GTPBP8, GULP1, HBB, HGF, HOPX, HOXC6, HTR2B, ICAM2, IDH2, IFI44, IFI44L,
IGFBP5, IL13RA2, IL1RN, ISG15, ISOC1, ITGB4, KIF20A, KLHL41, LAMP5, LDB3, LEPR, LEPROT, LGALS1, LIPG, LUM, MAGEB2, MED14, MEIS2, METRN, MEX3D, MGP, MGST3, MID1IP1, MKI67, MRPL33,
MRPL57, MRPS16, MS4A3, MTUS1, MYBPC1, MYCN, MYH2, MYL2, MYOT, MYRF, NAT1, NDRG1, NDUFA3, NDUFA8, NDUFB11, NDUFB3, NDUFB4, NEFH, NFATC3, NHERF1, NNT, NR2F1, NRP1, NSL1, OPHN1,
OSR2, PAGE4, PCLAF, PDLIM5, PEG3, PHLDA1, PLCB1, PLK1, PLLP, PLP1, PLP2, PLPPR1, POPDC3, PRDX2, PTCH1, PTGDS, PTGS2, PTPRE, RAB33A, RAB40B, RAB8B, RAC2, RAD51C, RAMP1, RBP1,
RCBTB1, REG1B, REG3A, RHOB, RHOBTB3, RNF128, RNF7, RPS27L, RRM2, RYBP, S100B, S100P, SAR1B, SCAND1, SCD5, SEC24C, SERINC5, SERPINA3, SFRP1, SH3YL1, SHOX2, SKP1, SLC2A3, SLC5A6, SLN,
SMC1A, SPINK1, SRGN, SRPX, ST18, STAT4, STMN1, STMN2, STMN4, STXBP1, SUPV3L1, SYNM, TAC1, TACSTD2, TCIM, TECR, TF, TFF1, TFF3, THBS2, THSD7A, TIE1, TIMM8B, TIMM9, TIMP3,
TKTL1, TMEM168, TMX4, TNNI1, TPM3, TRH, TSPAN13, TSPAN7, TTN, UBE2A, UBQLN2, UGT8, UQCR11, UXT, VAMP8, VPS28, WLS, WSB1, ZNF185, ZNF532

Down-regulated or lower (249):
CEBPA, KLF6, UBXN2B, FADS2, NBL1, SLC44A4, AHNAK, HMGCS1, MAPK1IP1L, ANXA1, ADA2, IQCE, TUBA4B, IFRD2, ADGRG6, PHC1, SPATS2L, AKR1B1, NCK1, HLA-B, PRELP, RUVBL2, CPM, KIT, SPART,
HS2ST1, COMP, BASP1, LTA4H, CX3CR1, DZANK1, CDK5R1, LOXL1, CXCL9, TMED9, ALDH8A1, CRYAB, YME1L1, IER3, DPYSL3, PLA2G7, ZC3H4, RCN1, YBX3, SOD2, MARCKS, NCOR2, WNT5B, ELF3, ACP5,
ARG1, ACAT2, SLC1A1, BID, HLA-C, PLBD1, C1RL, SLC7A1, EFHC1, ZG16, EIF3D, TFPI2, MET, TRIM44, RBPMS, HLA-F, SEL1L3, IFT27, FGL2, GADD45B, ID1, CDH6, PAWR, SERPINE2, EML3,
IRAK1, CCN2, ARL4C, SCGB1A1, MNAT1, CHN2, PAAF1, TATDN2, MICAL2, CD59, ABCC4, VOPP1, RND3, TAPBP, TSPO, NPC2, SLCO4C1, LTF, CPVL, WDR1, BIN2, IVNS1ABP, PPME1, CBS, GPR143,
CD177, GGH, ARHGAP44, RASA1, HSPA8, CYBB, IGF1R, LCK, FARP1, PCCA, CD163, ENPP1, BICC1, MYC, IL6R, VNN1, APOBEC3B, GLTP, FUCA1, SGK1, KLF5, PLD3, P2RY13, VIM, ADAMDEC1,
CDKN1A, CYP4B1, OXTR, TNFRSF12A, EREG, EIF5A, TNFRSF17, DHRS9, TNFAIP2, DNAJA3, UCHL1, APOL1, TNS1, CD84, SERPINE1, SLC35F2, ALG8, ZNF638, ACSS3, MS4A1, MMP7, ITGB5, GAS6, KRT5, SPRY1,
SPON1, WFDC2, RANBP1, NF2, AKR1C2, GPX3, TMEM158, MMP9, PPFIBP2, HSPA6, MS4A12, AIF1, FAM216A, DHCR7, IRS2, HLA-G, JCHAIN, CAPG, SLC22A4, SHMT2, SLC25A1, EIF1AY, BMP2, BHLHE41, ACLY,
PIGR, POU2AF1, MCM5, HLA-DQA1, MTCL1, MAGEA3, HMOX1, CD27, GSAP, BEX3, ADAM28, TPSB2, ZNF91, LAPTM4B, HSPB8, HSPA4, ZNF43, CEACAM7, PRR7, SELENBP1, KYNU, CCL18, EMP3, TNFSF13, SLC27A2,
KRT18, SLC47A1, SPAG6, UGT2B17, CFAP298, RNASE6, ZNF395, CCT2, CTSS, FHL1, PFKP, OSBPL10, AKR1C1, FBL, ACP2, TAPBPL, SEMA3C, GGA1, AXL, ELK3, IL7R, CFB, CBX7, NOTCH2, GREM1,
TRIP6, NBEA, LGMN, ADGRA3, CRK, TPSAB1, LRRC23, PKD2, BTG1, CITED2, TOPBP1, RAPGEF2, MZB1, CCN5, CD52, UBE2G2, RSL1D1, ALDH1A1, CBX6, HLA-DPB1, MAP7, PNOC, FOSB, TSPAN4
